Gene set: CPC006 MCF7 6H-ct-200783-10.0
Species: Homo sapiens
Database: Enrichr library LINCS L1000 Chem Pert
Set type: genes differentially expressed after treatment with a drug or compound
Resource: https://clue.io/

Up-regulated or higher (97):
- HNF4G (hepatocyte nuclear factor 4 gamma)
- CDHR1 (cadherin related family member 1)
- BNC2 (basonuclin zinc finger protein 2)
- HSP90B1 (heat shock protein 90 beta family member 1)
- USP14 (ubiquitin specific peptidase 14)
- ANXA2P2 (annexin A2 pseudogene 2)
- HSPH1 (heat shock protein family H (Hsp110) member 1)
- PNLIPRP2 (pancreatic lipase related protein 2 (gene/pseudogene))
- ZWILCH (zwilch kinetochore protein)
- RPL18 (ribosomal protein L18)
- FOXC2 (forkhead box C2)
- MBNL1 (muscleblind like splicing regulator 1)
- ELAC2 (elaC ribonuclease Z 2)
- NREP (neuronal regeneration related protein)
- RNF34 (ring finger protein 34)
- DOCK6 (dedicator of cytokinesis 6)
- UBQLN2 (ubiquilin 2)
- ASRGL1 (asparaginase and isoaspartyl peptidase 1)
- DICER1 (dicer 1, ribonuclease III)
- AOX1 (aldehyde oxidase 1)
- C6orf62 (chromosome 6 open reading frame 62)
- C5 (complement C5)
- DAP (death associated protein)
- LOC100499177
- EDA2R (ectodysplasin A2 receptor)
- ZXDB (zinc finger X-linked duplicated B)
- AP2S1 (adaptor related protein complex 2 subunit sigma 1)
- CLN3 (CLN3 lysosomal/endosomal transmembrane protein, battenin)
- INVS (inversin)
- ZNF586 (zinc finger protein 586)
- MELK (maternal embryonic leucine zipper kinase)
- SLC3A2 (solute carrier family 3 member 2)
- SH3BP5 (SH3 domain binding protein 5)
- AVEN (apoptosis and caspase activation inhibitor)
- EP300 (EP300 lysine acetyltransferase)
- PTK2B (protein tyrosine kinase 2 beta)
- ZXDC (ZXD family zinc finger C)
- EN1 (engrailed homeobox 1)
- SOX11 (SRY-box transcription factor 11)
- WASHC4 (WASH complex subunit 4)
- ERG (ETS transcription factor ERG)
- CDC45 (cell division cycle 45)
- PLXNA1 (plexin A1)
- AKR1B1 (aldo-keto reductase family 1 member B)
- GRID2 (glutamate ionotropic receptor delta type subunit 2)
- ALDOB (aldolase, fructose-bisphosphate B)
- IPO7 (importin 7)
- ZNF10 (zinc finger protein 10)
- CCDC91 (coiled-coil domain containing 91)
- TMEM258 (transmembrane protein 258)
- UBE2C (ubiquitin conjugating enzyme E2 C)
- PKLR (pyruvate kinase L/R)
- REG1CP (regenerating family member 1 gamma, pseudogene)
- LOXL1 (lysyl oxidase like 1)
- PPP1R14B (protein phosphatase 1 regulatory inhibitor subunit 14B)
- HEMK1 (HemK methyltransferase 1, mitochondrial release factors N(5)-glutamine)
- EPOR (erythropoietin receptor)
- APOE (apolipoprotein E)
- CCDC144A (coiled-coil domain containing 144A)
- IDUA (alpha-L-iduronidase)
- RETREG2 (reticulophagy regulator family member 2)
- ATP6V1E1 (ATPase H+ transporting V1 subunit E1)
- DCLK1 (doublecortin like kinase 1)
- CD84 (CD84 molecule)
- CCL25 (C-C motif chemokine ligand 25)
- EPS8 (EGFR pathway substrate 8, signaling adaptor)
- ARHGAP35 (Rho GTPase activating protein 35)
- ADAM12 (ADAM metallopeptidase domain 12)
- CRTC3 (CREB regulated transcription coactivator 3)
- ADH5 (alcohol dehydrogenase 5 (class III), chi polypeptide)
- TWF2 (twinfilin actin binding protein 2)
- CCR9 (C-C motif chemokine receptor 9)
- PRPF18 (pre-mRNA processing factor 18)
- APEH (acylaminoacyl-peptide hydrolase)
- GPR65 (G protein-coupled receptor 65)
- VWA7 (von Willebrand factor A domain containing 7)
- P4HA2 (prolyl 4-hydroxylase subunit alpha 2)
- FAM234B (family with sequence similarity 234 member B)
- OTULINL (OTU deubiquitinase with linear linkage specificity like)
- DTL (denticleless E3 ubiquitin protein ligase adapter)
- TRIM13 (tripartite motif containing 13)
- ERLIN1 (ER lipid raft associated 1)
- LAP3 (leucine aminopeptidase 3)
- PKP3 (plakophilin 3)
- ABCA1 (ATP binding cassette subfamily A member 1)
- CALM3 (calmodulin 3)
- CRY2 (cryptochrome circadian regulator 2)
- SIKE1 (suppressor of IKBKE 1)
- SYNGR3 (synaptogyrin 3)
- KLHL21 (kelch like family member 21)
- CTRB2 (chymotrypsinogen B2)
- BSPRY (B-box and SPRY domain containing)
- PRL (prolactin)
- SLC27A3 (solute carrier family 27 member 3)
- ERGIC3 (ERGIC and golgi 3)
- IGHM (immunoglobulin heavy constant mu)
- AMT (aminomethyltransferase)

Down-regulated or lower (38):
ARID3B, HTR3A, CARTPT, TBC1D31, NUBP2, HK2, TRAPPC6A, AGK, ALDOC, SPAG7, CBFA2T2, CDS2, BABAM2, ZNF821, ADK, LSM14A, ASMT, ZSCAN16, ARID5B, ARHGAP35, ZNF83, ATP6V1D, OTUB1, NT5DC2, ZSCAN12,
RNH1, FXYD6, CCDC33, HNRNPL, TMEM97, CD4, ZYX, GPD2, DYRK1B, GPR161, CD3G, COPB2, ZZEF1
